# MYC_OE_GDS4763_332_human_MCF10A - immortalized breast epithelial cell line

Organism: Homo sapiens
Source: Harmonizome dataset GEO Signatures of Differentially Expressed Genes for Gene Perturbations
Set type: gene perturbation
Association: gene-gene associations by differential expression of gene A following perturbation of gene B
Measurement: gene expression by microarray

Increased expression (210):
ACOT1, ACSL1, ACSM6, ADGRG1, ADGRL1, AGBL3, AGFG2, AMHR2, ANKRD22, ANKRD54, AP1M2, ARFGEF3, ARHGEF38, ARID2, ASNS, ASNSD1, AZGP1, BAZ1B, BHLHE41, BMP6, BMX, CA2, CA8, CALB1, CAMK1,
CAND2, CASZ1, CCDC112, CCL28, CD24, CDHR2, CDKN1C, CEACAM1, CEP78, CFL1, CHMP7, CHRM4, CLDN1, CLDN7, CLEC5A, CLMN, COBL, CPE, CRYAB, CRYL1, CTH, CUL5, CXADR, CXCL16, CYB5A,
CYFIP2, CYTL1, DCAF4, DCLRE1C, DMPK, DNTT, DSC2, EFR3B, EHF, ELF3, EML5, EPCAM, EXOC6, EYA1, FAM184A, FBXO28, FCRL3, FGL1, FLJ25715, FXYD3, GAS8-AS1, GLB1L2, GLS2, GMEB1, GPAT3,
GPM6B, GPR160, GRB14, GSC, GULP1, GXYLT2, HCN1, HDGF, HEATR1, HMGXB4, HNRNPK, HOOK1, HOXB-AS3, ID2, IMPDH2, INSL6, INTS2, IQCC, IST1, KCNA3, KIAA0232, KLK10, KLK7, KRT10, KRT15,
KRT16, KRT8, LAMA2, LCA10, LINC00612, LINC00917, LINC01152, LINGO2, LOC100132099, LOC729164, LRATD2, LY6G6F, MACC1, MGP, MIR128-1, MIR30C2, MKNK2, MMP7, MSL3B, MTUS1, MUC16, MYB, NDFIP2, NEU2, NKAPL,
NLRP8, NR1H4, OPN5, OR1L8, OXCT1, PBOV1, PCDH15, PICALM, PIP4K2B, PITRM1, PLCE1, PPM1K, PPP1R9A, PRDM1, PRORP, PRRG4, PRSS12, PTCHD1, PTCRA, PTPN22, PUF60, RAB11A, RARRES1, RASEF, RASSF9,
RBM46, RBPJ, RETREG1, RNF125, RNF133, RNF175, RNU4-2, RPUSD2, RRAGD, RTKN2, S100A14, S100P, SAMD12, SCAMP5, SCARNA10, SEL1L3, SEMA3G, SHC4, SLC12A2, SLC27A2, SLC28A3, SLC2A12, SLC45A1, SMIM15, SNAPC2,
SNORD1C, SNORD36B, SNORD42B, SNORD63, SORL1, SPRR2A, SPRY1, ST14, ST6GAL1, STC2, SUGP1, SUSD5, TCN1, TLCD4, TMEM11, TMEM141, TMIE, TNIK, TOR1AIP1, TRAPPC1, TRIM66, TSN, TTC39A, TTLL13, VGLL4,
VSNL1, VWDE, WDR41, XAF1, YJU2, ZMIZ1, ZNF30, ZNF34, ZNF750, ZNF792

Decreased expression (249):
RGL1, UTRN, IL7R, RNF180, RNF17, PEX11G, DNER, TMEFF1, GPR22, SKP2, EFEMP1, GRAMD1B, FAM3D, WNT11, UNC45B, MIR145, TCF7L1, PNLIPRP1, CPLX3, RPS6KA2, LETMD1, GFPT2, ERCC6L, SLCO2A1, TREX2,
TRAF5, TFPI, ADRA1B, FUS, PDPN, LRRK2, PAK3, CAMK4, DNAJC28, SNX13, SERPINE1, CENPC, ELF5, TMEM115, MYRFL, TAS2R10, SRPX2, SLCO1A2, CRIM1, MAN1A1, KLRC4-KLRK1, DCN, HCAR1, DOCK11, LOC100129033,
PPM1E, BTF3, NANOS3, RPH3AL, ARHGAP29, CCN1, CNOT7, RTN1, XIRP2, LHFPL6, ARHGEF17, FLJ44896, AOX1, PRH2, MIR148A, PRKCG, FAT4, SRGAP1, LTBP1, LOC100130876, SAT1, WNT5A, LAPTM5, NFKBIZ, CNOT1,
SERPINE2, CDC73, NEK11, BCR, SERPINB3, NT5E, KIF20B, F2R, LGALS1, POPDC1, SAP30L, FAM186B, XPO1, PNMA8A, CDH6, SLITRK6, DKK1, S100A16, CRAMP1, VAX2, PYHIN1, RNF144B, DAW1, IGFBP7, MMEL1,
FN1, SHROOM2, MLLT11, TGFBR2, DPF3, AFM, CERK, FOS, STK4, FLI1, C3AR1, OTUD5, LRRC58, NAV3, UNC5D, HEATR3, SPARC, ZDHHC8BP, CAMTA2, CBX8, CCDC80, ANPEP, LCE3E, FBLN5, CCNF,
DOK6, OGFOD1, SLC27A1, SNORA70B, NINJ2, TNFAIP3, COX11, ANKS1B, CADM3, SCARNA9, EPGN, NAV2, TMEM156, ZBED2, NRP1, LIN52, SANBR, VCAN, DKK4, MSRB3, CEP19, CPN2, C5, DALRD3, NECTIN3,
INSIG2, PRRC2C, RASA3, ETV1, AASS, FBN2, TRMT10A, DPYD, FBXL2, PIRT, LECT2, ST3GAL5, SNORA36A, N4BP2, EREG, GPR119, LOC100133315, PDZD4, TPTE2P6, RPSAP52, ALOX5AP, DUSP6, TJP1, OXT, FBN1,
DRC9, RASSF8, LINC00910, LOC100127951, OR52H1, ABCA6, VIM, MIRLET7A2, MAP3K12, OAT, TEX29, RNU5A-1, PRPF18, OTUD7A, HEMGN, ETNK2, AHCTF1, OR5M8, FXR1, SMARCA1, SLC30A4, CPNE6, TLR4, ANTXR2, BNIP3L,
PDIA6, TMT1B, MFAP5, ITGA3, IL6, CDKL2, FN3KRP, BCL6B, ARID5B, NRG1, GNAI3, PLA2R1, NTNG2, MAP1B, TSPAN18, SULF1, AATF, CYP1B1, AXL, ABLIM3, AS3MT, LIPK, FGF4, ADGRG2, CDH11,
SHARPIN, CDH4, SRGN, ZEB1, DLX4, UBAP1, FBXO4, CCBE1, AP5B1, KLF7, PRELP, FAM220A, BRDT, VAX1, TSKS, ABCC9, FAP, AKAP12, ZMIZ2, CAP2, MAPK4, RASGEF1C, HNRNPH1, TGFB2

Study: GDS4763
Link: http://www.ncbi.nlm.nih.gov/geo/query/acc.cgi?acc=GDS4763
